Organism: Homo sapiens
Source: Harmonizome dataset LINCS L1000 CMAP CRISPR Knockout Consensus Signatures
Set type: gene perturbation
Association: gene-gene associations by differential expression of gene A following perturbation of gene B
Measurement: gene expression by L1000 assay

Increased expression (250):
DNAJA3, AZGP1, CXCL9, CA2, CXCR4, TMT1A, WDR7, PLK1, CHI3L1, PBX3, CXCL10, SFRP1, TNS3, TWIST1, HMG20B, NXN, PAFAH1B1, ADCY9, SCNN1A, AKAP8, TUBB6, GPX3, GSTP1, ADGRL2, HYOU1,
SYNM, PDGFC, PSCA, OSBPL1A, ACADVL, ACSL1, SPRED2, GAS1, RABEP2, MMP2, ZNF512B, STUB1, SLC43A3, MSANTD2, DPYD, SHB, NETO2, TCN1, OSBPL10, PRDX2, AZU1, STEAP3, TFF1, SCAND1, TTC39A,
UBA1, GALNT7, NBEA, CST3, SOX11, ZNF318, ST6GAL1, GRP, PDGFRL, PRPF8, OXCT1, SETBP1, SIRPA, TUBGCP3, FIS1, MAZ, CXCL11, FABP4, CRYBG1, IDH3B, PTBP1, TARDBP, PLXNA1, OBSL1, ALDH7A1,
TNS1, PGF, DYNC1LI2, TRIM22, ACIN1, COL16A1, IRAK3, GBP1, MTF2, TTI1, MTUS1, LY6E, FOXG1, RGS5, REEP1, HEATR1, PPL, IDH1, SEMA3C, C2CD5, RRBP1, VAMP1, CRYBG3, NES, LCP1,
GAL, LGALS3BP, BCHE, FRY, CFD, SLC23A2, TMSB15A, USP48, SOCS1, GYS1, CDIPT, IDO1, UBE3C, CRYAB, SEC14L1, CCL19, U2AF2, GREM1, RYR1, RPL10, BAZ2A, SLTM, UBR4, PDGFD, IRS2,
OGT, MCCC2, PFAS, MGRN1, AP3D1, C1orf56, CX3CR1, CD40, CX3CL1, ELAC2, CILP, TENT4A, ABCC1, AEBP1, KIF16B, WARS1, ABCB6, PLS3, PAN2, CD93, HK2, PPP1R1A, SCPEP1, LYZ, TFAP2C,
P4HB, HSD17B6, CDC7, DENND1B, TECR, TGFB1, G0S2, NIT1, SNX7, ANXA10, RGS12, SRM, FOXE1, PTPRZ1, CDH1, MAT2A, HERC2, SDHAP1, PLEKHM1, AURKB, PLN, RET, DUOX2, SMC1A, MTHFD1,
GOLM1, TNNI2, TCF4, LPCAT1, IGFBP5, TNC, EFR3A, PDZD2, TXLNA, STIP1, ADAMTS5, ACD, MAFB, VPS72, FASN, DHX15, KCNJ16, CHEK1, HERC1, AFF1, XPO7, VAV3, H2AX, SLC6A15, CCDC28B,
MEIS2, SKP2, FAM13A, ARHGAP44, APOD, LONP2, MED13, DGLUCY, NOVA1, ATP1A2, NAA40, LOX, MFAP2, MIA, ZNF532, SCRIB, ZNF106, POLD2, HTATSF1, SLC6A8, RBM26, THAP11, MAGEF1, TSC2, TRMT5,
TIA1, ZNF24, HAUS7, FNBP1L, HOXC10, NDNF, FANCL, SSBP2, ARAF, NIPSNAP2, SNX5, PTPN13, ATRN, DHX30, LOC730101, KLK5, BCKDHA, NPY1R, LMO3, TFF3, CALR, POLR3E, LMNB1, IPO9, PNISR

Decreased expression (248):
CXCL8 DKK1 DLK1 ATF3 F2RL1 DSP ADD3 SFN SERPINB2 CD59 PTP4A1 PDLIM1 CD69 SAT1 SLC1A1 ARL6IP5 PERP HOXB7 ABCB1 PRAME MME RGS10 PLIN2 SGMS1 ALCAM
TNFAIP3 CMAHP LEF1 S100A10 NEDD9 CAST CD48 TGIF1 RELB TPD52L1 ACSL5 IFI27 LRRFIP1 RIPK2 KRT19 SLC47A1 RAB11FIP2 BAMBI KLF6 MS4A1 DUSP5 EMX2 TXN CXCL1 ODC1
AQP3 GLRX3 TFPI2 SNHG32 ZDHHC6 LGALS3 MAL CEMIP HLA-DRA GSTO1 NAV3 ELF3 PSAT1 SERPINA5 PTGDS FAM171A1 EPS8 ZNF277 LAPTM4B CD3D IL1R1 ABLIM1 XPNPEP1 HSP90AA1 CXCL5
HDGFL3 PDZD8 HLA-DRB1 WIF1 DAZAP2 KIF5C PTGES SIRAL2 IFITM1 TRAM1 ATP1B3 IDI1 WFDC2 TFDP2 PIK3IP1 BTF3P11 FABP5 CLIC1 EIF6 LXN AZIN1 COMMD8 ARPC5 PECR RNASET2
DAXX PITX3 DNASE2 HDDC2 BPHL BCL2A1 FGF9 ARPC1B SERPINB9 BAG2 ALOX5AP PPBP ICA1 PEG3 MICB CTNNA2 ENPP4 ACTR2 GOLGA7 CHAC1 PDCD10 CXCL3 CCL20 INHBA ARL3
TMEM14B ADK CYTIP EVI2A GLIPR1 S100A7 CTBS PDP1 BCAT1 PGAM1 CDCA4 TESC MAN1A1 PDE4B TREM1 CD52 CGGBP1 DPEP1 MCOLN1 TSPAN7 COCH EIF2S3 EIF3E TUBB2A ISG20
MYLIP SCEL NMD3 HTATIP2 ADGRG2 F2R DKK4 GATA3 CCNB1IP1 ACP1 GCA LPAR6 CPM PDCD4 TMOD1 LPAR1 TACC1 LITAF TSC22D1 CLDND1 GGH GNG12 CAPRIN1 SRGN PIP5K1B
RAD23B CD74 ANO10 ATP5MJ DNAJB9 LBH FBLN5 NPC2 OGA PRKCQ SHOC2 OSTF1 NPM3 CD9 AMIGO2 SCGB1D2 CTNNAL1 TYRP1 PABPC3 LMO2 ARID4A CCDC6 LYPLA1 S100P PAMR1
ZNF281 PLEKHA1 SLC37A4 CCL2 S100A11 BBIP1 YME1L1 AFP ABCG2 ANXA2P2 ASNS STON1 MTPAP CD34 ACTA2 ADPRM PSAP MXI1 DNMBP CLDN10 TFPI RNF14 ANXA1 SLC39A8 MAFF
COX7A2L PARD3 PLIN3 PSMD10 CHUK ATP5F1C NFIL3 RSL24D1 CASP7 HSPA2 SPINK5 GPRC5A DRC9 GOLT1B SGPP1 GPR183 DDIT4 IL6ST CST1 B3GNT2 MRPS16 SYT1 EZR

Set: CAMK2G
calcium/calmodulin-dependent protein kinase II gamma. The product of this gene is one of the four subunits of an enzyme which belongs to the serine/threonine protein kinase family, and to the Ca(2+)/calmodulin-dependent protein kinase subfamily. Calcium signaling is crucial for several aspects of plasticity at glutamatergic synapses. In mammalian cells the enzyme is composed of four different chains: alpha, beta, gamma, and delta. The product of this gene is a gamma chain. Many alternatively spliced transcripts encoding different isoforms have been described but the full-length nature of all the variants has not been determined.[provided by RefSeq, Mar 2011] (NCBI Entrez Gene Database, 818)
Link: https://ncbi.nlm.nih.gov/gene/818
